# crizotinib_NCI-H661

Organism: Homo sapiens
Source: Harmonizome dataset Tahoe Therapeutics Tahoe 100M Perturbation Atlas
Set type: drug perturbation
Association: gene-drug perturbation associations by differential expression of gene following drug perturbation
Measurement: gene expression by RNA-seq

crizotinib perturbation in NCI-H661 cell line (Tahoe Therapeutics)

Increased expression (100):
- IMMP2L (inner mitochondrial membrane peptidase subunit 2)
- TMSB4X (thymosin beta 4 X-linked)
- HSP90AB1 (heat shock protein 90 alpha family class B member 1)
- ADGRL2 (adhesion G protein-coupled receptor L2)
- HNRNPU (heterogeneous nuclear ribonucleoprotein U)
- HNRNPA2B1 (heterogeneous nuclear ribonucleoprotein A2/B1)
- NPM1 (nucleophosmin 1)
- HSPD1 (heat shock protein family D (Hsp60) member 1)
- YES1 (YES proto-oncogene 1, Src family tyrosine kinase)
- B2M (beta-2-microglobulin)
- ITGAV (integrin subunit alpha V)
- ZFAND3 (zinc finger AN1-type containing 3)
- CCT6A (chaperonin containing TCP1 subunit 6A)
- DSCAM (DS cell adhesion molecule)
- ITGB1 (integrin subunit beta 1)
- ACSL3 (acyl-CoA synthetase long chain family member 3)
- EIF4G2 (eukaryotic translation initiation factor 4 gamma 2)
- ERO1A (endoplasmic reticulum oxidoreductase 1 alpha)
- KMT2C (lysine methyltransferase 2C)
- MKI67 (marker of proliferation Ki-67)
- COL3A1 (collagen type III alpha 1 chain)
- RPS6KC1 (ribosomal protein S6 kinase C1)
- RHEB (Ras homolog, mTORC1 binding)
- MAP4K4 (mitogen-activated protein kinase kinase kinase kinase 4)
- NAMPT (nicotinamide phosphoribosyltransferase)
- TJP1 (tight junction protein 1)
- ACTN4 (actinin alpha 4)
- ELF2 (E74 like ETS transcription factor 2)
- MATR3 (matrin 3)
- UBE2D3 (ubiquitin conjugating enzyme E2 D3)
- RYBP (RING1 and YY1 binding protein)
- SF3B1 (splicing factor 3b subunit 1)
- HSPH1 (heat shock protein family H (Hsp110) member 1)
- MYL6 (myosin light chain 6)
- PDGFC (platelet derived growth factor C)
- CDK6 (cyclin dependent kinase 6)
- SAMD4A (sterile alpha motif domain containing 4A)
- SUCO (SUN domain containing ossification factor)
- NFIA (nuclear factor I A)
- THBS1 (thrombospondin 1)
- YWHAQ (tyrosine 3-monooxygenase/tryptophan 5-monooxygenase activation protein theta)
- ETV1 (ETS variant transcription factor 1)
- TPR (translocated promoter region, nuclear basket protein)
- KIF5B (kinesin family member 5B)
- PUM2 (pumilio RNA binding family member 2)
- PPP2CA (protein phosphatase 2 catalytic subunit alpha)
- APP (amyloid beta precursor protein)
- MBIP (MAP3K12 binding inhibitory protein 1)
- TPX2 (TPX2 microtubule nucleation factor)
- GNAI3 (G protein subunit alpha i3)
- HNRNPK (heterogeneous nuclear ribonucleoprotein K)
- TPM3 (tropomyosin 3)
- OSBPL9 (oxysterol binding protein like 9)
- FUS (FUS DNA/RNA binding protein)
- YWHAZ (tyrosine 3-monooxygenase/tryptophan 5-monooxygenase activation protein zeta)
- TAF1D (TATA-box binding protein associated factor, RNA polymerase I subunit D)
- ELOVL5 (ELOVL fatty acid elongase 5)
- ANXA1 (annexin A1)
- MACF1 (microtubule actin crosslinking factor 1)
- GSK3B (glycogen synthase kinase 3 beta)
- STAT1 (signal transducer and activator of transcription 1)
- SEMA3A (semaphorin 3A)
- FXR1 (FMR1 autosomal homolog 1)
- DDX3X (DEAD-box helicase 3 X-linked)
- HIVEP2 (HIVEP zinc finger 2)
- LBR (lamin B receptor)
- ANLN (anillin, actin binding protein)
- FNDC3B (fibronectin type III domain containing 3B)
- CCNY (cyclin Y)
- LCOR (ligand dependent nuclear receptor corepressor)
- NFAT5 (nuclear factor of activated T cells 5)
- VMP1 (vacuole membrane protein 1)
- RHOA (ras homolog family member A)
- COL5A2 (collagen type V alpha 2 chain)
- AKT3 (AKT serine/threonine kinase 3)
- OLA1 (Obg like ATPase 1)
- ZNF292 (zinc finger protein 292)
- OGA (O-GlcNAcase)
- JMJD1C (jumonji domain containing 1C)
- PPP1R15A (protein phosphatase 1 regulatory subunit 15A)
- HSPA8 (heat shock protein family A (Hsp70) member 8)
- XPO1 (exportin 1)
- HNRNPA1 (heterogeneous nuclear ribonucleoprotein A1)
- RAD23B (RAD23 nucleotide excision repair protein B)
- KDM3A (lysine demethylase 3A)
- NEK7 (NIMA related kinase 7)
- ANXA5 (annexin A5)
- SLC16A1 (solute carrier family 16 member 1)
- MMAB (metabolism of cobalamin associated B)
- PHF21A (PHD finger protein 21A)
- SBNO1 (strawberry notch homolog 1)
- CCNA2 (cyclin A2)
- SNX4 (sorting nexin 4)
- PTGES3 (prostaglandin E synthase 3)
- IPO11 (importin 11)
- ABI2 (abl interactor 2)
- USP14 (ubiquitin specific peptidase 14)
- FAR1 (fatty acyl-CoA reductase 1)
- CAMTA1 (calmodulin binding transcription activator 1)
- PLEKHB2 (pleckstrin homology domain containing B2)

Decreased expression (100):
VIM, GPC3, PCLO, COL11A1, PTMA, CDH6, PCDH9, CTNNA2, BACH2, PFN1, NFKBIA, CDH10, CTNNA3, PGAP1, MPG, NTM, TMSB10, ANKRD33B, RPS16, RAD51B, HCN1, N4BP2L2, CADM2, PRR16, NPAS3,
ERBB4, HS3ST5, GALNTL6, HDAC9, LATS2, GNAS, MYO10, MRPS6, HSP90B1, BMPR1A, LHFPL6, PPDPF, WWC2, NRG1, ROBO1, PLEKHG1, VPS13B, MRPS30, RPL23, TMTC2, PHIP, SIPA1L3, SMC3, ZFPM2, JUN,
CRISPLD1, PRELID2, SOX5, RABGAP1L, TENM2, CHD1, PEG10, RPS3, POTEF, GPC4, LYST, BRWD1, ARID2, NFE2L2, FRY, NEBL, SLC25A5, PPP1R12A, CSNK1A1, SMURF2, ADGRV1, TRIO, HMGA1, TCEAL9, PATJ,
MECP2, RBFOX2, FN1, TUBA1A, NR6A1, TTC3, TRPS1, SORBS2, RPLP0, RASAL2, RPL35A, SRRM2, ID1, SCAF11, NELL2, CNRIP1, IGF2BP2, ADNP, MAP4, GAPDH, ID3, SHROOM3, CDH19, TRAPPC9, PABPC1
